Set: LJP006 A375 24H-selumetinib-0.12
Species: Homo sapiens
Database: Enrichr library LINCS L1000 Chem Pert
Set type: genes differentially expressed after treatment with a drug or compound
Resource: https://clue.io/

Up-regulated or higher (195):
EPHA3 CDKN1C HMGN3 PDGFC NFKBIA KLHL24 PLEKHB1 FILIP1L NCAM1 SPAG4 CITED2 RARRES2 SLC6A8 PYCARD SELENBP1 MXRA5 IRF9 HLA-DRA NHERF1 TTC39A MAN2A1 TRAPPC6A ALDH6A1 SMARCD3 ALDOC
DHRS1 ITM2C BTG2 SAT1 YPEL5 RETREG1 CAPN1 MT1E TPP1 PLAAT4 TSPAN31 MYL9 ERBB2 SELENOP GM2A KRT19 SIDT2 HOXA5 NEU1 BDH2 GPC1 LRRC8D IDH1 WSB1 EFHC1
PLPP1 TPD52L1 SH3BGRL ATF3 BST2 PGGHG ABCA8 PIR POLD4 CBLB ADIRF BBS1 MVP PNRC1 MUC1 RHOB CCN3 MTMR11 TRIM22 HLA-F FKBP1B VAV3 CPQ LAMB2 H2AC6
IFI6 ATP1B1 ISG15 C1RL TAGLN FOXO3 JUP MATN2 MEF2C IFITM2 TNFSF10 PCP4 PBXIP1 IFI27 COL21A1 PRUNE2 FOSB CRABP2 LAGE3 ACKR3 SULT1A1 PIK3R1 HLA-E BTBD3 JUN
ARL6IP5 HMG20B DES SCNN1A GSN IKZF1 TXNIP SERPINF1 AHNAK2 TNNT1 PPIC HCFC1R1 DDR1 NEAT1 MAGEA3 PLAAT3 CIRBP FOXO4 NUPR1 CELF2 CTSA GSTA4 ORAI3 DCN OSR2
TM7SF2 MAF METRN HLA-DRB1 CYFIP2 MAGED1 SOX2 C3 CAPN3 BEX1 TPPP3 TFPI SLC35E3 TPM2 PHYH TRIM2 GOLGA8H PDGFD ST6GALNAC2 GJA1 PRSS23 ROGDI EPHX1 FDXR FCGBP
IGFBP2 CRYAB CFB TP53I3 DECR1 EFNA1 GPM6B PBX1 MTSS1 SULT1A2 ABLIM1 EAPP SOX4 SPATA20 RBP1 ANXA9 OSBPL9 RTN2 CDKN1A HLA-B HLA-C VCAN EFEMP2 SPON2 ARMCX2
H2BC5 MYLK CES2 NIPSNAP1 DNAJB2 FAXDC2 SCRG1 AGT GSTA1 HSPG2 IGFBP5 LTBP3 MAGED2 TMT1A FEZ1 SLC67A1 MINDY1 ANXA4 C1R PDCD4

Down-regulated or lower (165):
ANO1, ETV4, BCL2A1, KIF14, DUSP5, YRDC, NOP16, CEP55, GAL, ASF1B, GINS2, SPRY2, ADRB2, PPAT, S100A9, MTHFD2, PHLDA2, SRSF7, FOSL1, TLR4, HMGA1, HMGA2, HBEGF, PBK, COL4A2,
GTPBP4, SPRY4, TSR1, CCT5, ETV1, CCND1, RAD51, BASP1, BRCA1, ANP32E, SLC20A1, EIF4E, HSPH1, ALDH1A3, IER3, EIF4EBP1, CST1, MMP1, BOP1, PNP, DTL, KIF18B, SLCO4A1, CDC6, ZWINT,
INHBA, MAFF, MCM4, HPCAL1, NET1, MCM3, DKK1, KIF23, CDC45, COL4A1, MYC, LIF, TFAP2C, SHCBP1, IGFBP3, MAD2L1, NT5E, MKI67, POLR1G, MSH2, KRT18, ITGB5, CDC25A, MYBL2, SLC25A37,
FJX1, APOBEC3B, RRM2, PHLDA1, EPHA2, ATAD2, RFC3, TMEM158, CCNE2, HSPA1A, SRM, CXCL1, CDCA4, CTPS1, SPC25, NFE2L3, ECT2, PDLIM5, EXO1, HSPA8, TESC, FEN1, ENC1, CDK1, CENPA,
HJURP, SPRED2, RANBP1, AGO2, HES1, TPX2, AURKB, SUV39H1, CCND3, GALNT14, SRPK1, SPTAN1, FABP5, STX1A, PAICS, CCNB2, DUSP4, MAK16, MRTO4, BNIP3, TMEM97, SEH1L, TIPIN, DUSP2, CEMIP2,
CCNA2, NRGN, DKC1, GTSE1, GPRC5A, LIG1, AMD1, UCK2, LPL, ODC1, TM4SF1, MCM7, UBE2C, MYBL1, CENPU, NOLC1, FASN, DSCC1, NCAPG, MMD, MCM10, LRP8, RRS1, PLAUR, MAP2K3,
UPP1, DOCK4, PMAIP1, MGLL, DUSP6, ACSL1, DCBLD2, RFC2, SH2B3, CCNF, PPIF, NEIL3, DDX21, TRIP13, STC1
